CPC006 A549 6H-BRD-K19295594-11.1
Homo sapiens, Enrichr library LINCS L1000 Chem Pert

Set type: genes differentially expressed after treatment with a drug or compound
Resource: https://clue.io/

Up-regulated or higher (167):
AASS, ABCA4, ABCF2, ACTG1, ADCY2, ADH5, AK2, ALMS1, AMDHD2, ANP32A, AP2S1, APBB2, APC2, APEH, AQP1, ARHGEF3, ARID5B, ASIC2, ASMT, ASRGL1, ATP11A, ATP1A1, ATP2B1, ATP2C1, AURKA,
BIRC2, BRAP, BTBD2, C11orf71, C2CD5, C5, CA4, CABP5, CACNG4, CACNG5, CAPN10, CASP10, CBLL1, CCDC59, CCL25, CCNG2, CCR9, CD244, CD33, CD40, CDC14B, CDH3, CELF2, CENPS, CEP76,
CERS4, CETN1, CGREF1, CHD8, CHRNA3, CHRNA9, CLDN7, CLN8, COL8A2, COPZ2, CPD, CPN2, CROCC, CYP2W1, CYP3A43, CYTH1, DCAF10, DCHS2, DCLK1, DLEC1, DRD2, DYNC2LI1, DYNLT1, EI24, EIF1AX,
EMC7, EPOR, EPS8L2, ERC2, EZH2, FAIM, FAM149B1, FBXL12, FBXO9, FLJ42627, FNDC4, FOXRED2, GABRB3, GADD45B, GHR, GLP2R, GNL2, GPC1, GPR107, GPR22, GRID2, GRM5, GRN, GTF2H3, GZMA,
HDAC6, HDGFL3, HEMK1, HLF, HNF4G, HOMER2, HSD17B11, ITGA4, ITGA8, JPT2, JUN, KIF2C, KIF5C, KXD1, LAP3, MAIP1, MNAT1, MPC2, MVB12B, NABP1, NALF1, NOS3, NOTCH1, NPRL3, NQO2,
OR2B2, PAX4, PHKB, PLCE1, PLOD2, PLP1, PLS3, PLSCR2, PLXDC1, PLXNA1, PODXL, POLR3F, PPARG, PPIL2, PRCP, RAP1GAP, RBM15B, REG1CP, RNASEH2A, RPL31, SH3BP5, SLC22A1, SLC25A13, SLC29A1, SLC38A7,
SLC3A2, SLC5A6, SMNDC1, SNCA, SSTR3, STXBP2, SYK, TCERG1, TLCD3A, TRIM13, UBE2C, UBQLN2, UTP25, XBP1, ZWINT, ZXDB, ZXDC

Down-regulated or lower (74):
MELK DDX27 CDC16 EML3 BRCA2 KIAA0319L ZNF329 KCNMA1 ATP8B4 PAPPA2 PIERCE1 BCL6 NGRN FAM182B ECPAS CLEC1B IGHM ITGA2B OXCT1 GPR88 CNPPD1 AKAP13 ASXL2 RBMX APAF1
BRD3OS CASP10 INTS9 ALDH9A1 ANKRD2 CCR3 AP1S1 AHNAK APPBP2 CHST3 AHCYL2 HHLA1 CAPZA2 BCKDHB PPIC IL13RA1 GPRASP3 KRT5 ANO2 CLEC16A CD8A ADRA1A ALDOA TGM2 DNAI2
GTF2E2 ZNF274 STAT3 SNHG20 AGGF1 EED ULK2 IFT81 ADAMTS2 KAZN ARAP3 TGM1 ANGPT2 IL16 ESR1 NCR1 DNASE1L1 CD86 HROB GAS2 IKBKE HSPH1 ITSN1 GYG2
